# Vinblastine (sulfate)_AN3 CA

Organism: Homo sapiens
Source: Harmonizome dataset Tahoe Therapeutics Tahoe 100M Perturbation Atlas
Set type: drug perturbation
Association: gene-drug perturbation associations by differential expression of gene following drug perturbation
Measurement: gene expression by RNA-seq

Vinblastine (sulfate) perturbation in AN3 CA cell line (Tahoe Therapeutics)

Increased expression (100):
PRKG1, MEST, SPAG9, P4HA1, TEAD1, CADM2, PICALM, SSBP2, CRIM1, TRA2A, USP9X, FAM13A, MYOF, SAMD4A, NDRG1, ERO1A, MON2, TBL1XR1, KDM6A, BTAF1, RNF145, FN1, KMT2E, OSBPL10, WDFY3,
ANO6, MGAT5, TSC22D2, CNOT4, HBP1, ZNF292, MMAB, VEGFA, DOP1A, MCU, MINDY2, DYRK1A, FNDC3B, PPFIBP1, TNKS, SNX25, MTUS1, IMMP2L, TTC3, ARID2, ZNF148, TOP1, PDS5B, SIK3, LOXL2,
RBPJ, ELL2, LYPD6, ADIPOR2, NEK7, YAP1, HIVEP2, UBA6, GFPT1, KAT6A, FMNL2, RBM26, AKAP13, CDK8, EGFR, DCBLD2, HOXC10, JARID2, MXI1, GLS2, SMYD3, STRN, SH3RF1, LCORL, QKI,
NFIB, BMP2K, SOX6, SMC5, EGLN1, DHX36, CHCHD3, PDE8A, SRP54, CDC73, RSBN1L, OGA, MAML3, SPPL3, SHROOM3, DYNC1H1, GPRC5A, GYS1, DHX15, TET2, CAMK2D, TJP1, SEC31A, ABTB2, DCAF5

Decreased expression (100):
VIM, GAPDH, PTMA, RPLP1, RPL35A, RPS8, RPS6, RPLP2, HSP90AA1, TMSB10, TMSB4X, RPL23, RPL34, CENPF, MT2A, RPS23, RPL19, RPS24, RACK1, SLC38A2, ACTG1, TPT1, RPL12, TUBB, RPS19,
IER3, MKI67, HSP90AB1, HSPD1, NPM1, RPL37, HSP90B1, RPL37A, RPS27A, ENO1, RPL7, RPL26, RPL36, SOX4, RPL5, RPL32, EEF2, RPL31, HNRNPA2B1, RPS25, RPS14, RPS12, DEK, RPLP0, RPS29,
TSHZ2, ATP5F1B, RPS11, RPL38, RPS16, HNRNPU, MGP, RPS13, FTL, KPNB1, HMGB1, ARL6IP1, RPS3, ACSL4, RPS17, HMGA1, PABPC1, ITGB1, RPL11, PEG10, RPS21, TUBA1B, LOC112694756, RPL3, EIF1,
RPL28, SERPINE1, HSPA8, VCL, RPS4X, RPS20, RPS27, RPL27A, RPL13A, RPL35, DLG1, HNRNPA1, RPL17-C18orf32, S100A9, SLC4A7, YBX1, BAZ1B, FOXC1, MATR3, RPL30, CALM2, SMC4, COX4I1, EEF1A1, NUCKS1
